# Levels Runx3 Culture Ctl GSE106107 2

Organism: Mus musculus
Source: Enrichr library RNAseq Automatic GEO Signatures Mouse
Set type: genes differentially expressed between conditions of a GEO RNA-seq study

Up-regulated or higher (250):
Zfp36l1, Trac, Cradd, Axin2, S100a13, Tnfrsf4, Slc12a2, Gldc, Ppm1l, Stmn1, Ubxn11, Cd5, Mllt3, Tesc, Tgfbr1, Tasp1, Tnfsf8, Ptgfrn, Vps54, Crim1, Gimap6, Lipa, Gimap3, Rcn1, Arhgap4,
Ighm, Lta4h, Gm10036, Cd8b1, Dpp4, Gtf2a2, Hmgb1-ps8, Ncoa3, Lyst, Ckap4, Itga6, Ass1, Susd6, Lpcat1, Trbv29, Dennd5a, Ifi203, Gpcpd1, Prkca, Plekha8, Gprin3, Plxnd1, Nrn1, Abcg1, Rexo2,
Selenop, Cd81, Jpt2, B3galnt1, Tlr1, Capg, Gm10182, Syne3, Cpd, Nav1, Fas, Adgre5, P2ry10b, Ctss, Sdc3, Ptgir, Zfp281, Ccm2, Il4ra, Kbtbd11, Gm8369, Satb1, Limd2, Pde4b, Lyl1,
Usp45, Eeig1, Il7r, Mtmr3, Nsmce1, Mfhas1, Gmfg, Macf1, Fam53b, Rnpepl1, Cdkn2c, Cd80, Nfix, Snx2, Abcg3, Ccne2, Camk2d, Akap13, Ccn3, Dst, Tet1, Map6, Tmem64, Dclk2, Il2ra,
Atp10d, Ar, Tnfrsf25, Nrp1, Arhgap15, Dgka, Rabgap1l, Cytip, Cyth1, Igfbp4, Crmp1, Arid1b, Tbc1d16, Syde2, Runx1, Polg, Dzip1, Espn, Mpp1, Slfn2, Peli1, Plxnc1, Inf2, Rgs1, Retreg1, Kif13a,
Tbxa2r, Gm6594, Pdcd4, Ighd, Gbp11, Ifi27l2a, Man1a, St6gal1, Map3k20, Usp33, Rffl, Fbxo17, Tram1, Ppt1, Gbp2, Arhgef18, Cited2, Prdx4, Itih5, Map3k8, Atp6-ps, Gpr146, Sell, Tspan32, Sgms1,
Gpld1, Hmgn2-ps, Il2rg, Slfn1, Ly6e, Rasa1, Bcl11b, Cdc42se2, Bach2, Il6ra, Morc1, Rxra, Ly6c2, Enc1, Itgb1, Pde3b, Cd101, Tmem63a, Npc2, Prrg4, Ccr4, Adcy6, Inpp4b, Samhd1, Sh3kbp1,
Dgkd, Nacad, Trim24, Resf1, Mgst2, Adamts6, Iigp1c, Cxcr3, Btla, Chd3, Pde8a, Akr1c12, Mbnl1, Ahcyl2, Galnt10, Kat2b, Fsd1l, Plac8, Slamf1, Gpr174, Lamc1, Rere, Arhgef3, Cd2, Ldlrap1,
Stambpl1, St3gal2, Dap3, Syne2, Orai2, Slamf6, Ms4a6b, Sytl1, Lonrf3, Ckb, Abca3, Plekha1, St8sia4, Myof, Tfdp2, Ift80, E2f2, Ms4a4c, Tmtc4, Sh3bp5, Fyb1, Setbp1, F2rl1, Cd6, Trbc2,
Tent5a, Rasgrp1, Itgb3, Cd86, B4galt4, Dnajc10, Itpr2, 6430571L13Rik, Zfp467, Micall1, Dapl1, Ltf, Mboat1, Ikbke, Wdtc1, Socs2, Drc1, Ggact, Ltb, Enah, Zc3h12d, Izumo1r, Coro2a, Xbp1

Down-regulated or lower (250):
1500009L16Rik, 2900026A02Rik, Abhd2, Acsf2, Adam8, Adora3, Afg3l2, Agl, Ahr, Ak4, Aldoa, Aldoc, Apol7e, Appl2, Arfgef3, Arhgef12, Arhgef25, Armc7, Arrb1, Arsb, Atp6v0a1, Atp8b4, B4galnt4, B4galt5, Bambi,
Bex6, Bnip3, Bnip3l, Bsg, Bspry, C1qbp, Cables1, Calhm6, Camk2n1, Ccr2, Cd160, Cd244a, Cd72, Cd93, Cdc50a, Cdh1, Cep170, Cercam, Cers6, Chst11, Chsy1, Clcn3, Cldn12, Clnk, Cmtm7,
Creld2, Ctla2b, Ctsd, Cxcr6, Ahrr, Dapk2, Dennd3, Dennd4a, Dgkh, Diaph2, Dmwd, Dnajb6, Dock5, Dse, Dus2, Dusp4, Efhd2, Egln1, Ehd1, Emb, Emilin2, Entpd1, Eomes, Ero1a, Errfi1,
Esm1, Etv4, Fads2, Fam162a, Fam20a, Fasl, Fat1, Fcer1g, Fgd6, Fhl2, Filip1, Fndc3a, Foxred2, Frmd4a, Gcat, Gcnt1, Gm10288, Gm16042, Gm26920, Gpi1, Gpr183, Gzma, Gzmb, H1f0, H1f1,
H3c1, Havcr2, Hid1, Hip1, Hk2, Hmga1, Hmgcs1, Hopx, Hsp90ab1, Id2, Ier3, Ifi206, Ifitm1, Ifitm2, Ifitm3, Igha, Igsf5, Il10, Il12rb1, Itgae, Itgav, Itpripl2, Jarid2, Kdm3a, Kdm5b,
Klhl25, Klhl5, Klra5, Klrd1, Kmo, Lag3, Ldha, Lgals3, Lgalsl, Lilrb4b, Litaf, Lmna, Lonp1, Lrrk1, Lss, Ly6g5b, Magohb, Map2k1, Mapk6, Mctp2, Med12l, Med30, Mgarp, Mgat5, Mib1,
Msmo1, Mt1, Mt2, Mthfd1l, Mtmr1, Mtss1, Mvb12b, Myo10, Myo1f, Nampt, Nckap1, Nedd4, Nek1, Nf1, Nfil3, Nkg7, Npm1, Nptn, Numbl, P2ry14, P4ha1, Park7, Pde4a, Pfkfb3, Pfkl,
Pfkp, Pgam1, Pgghg, Pgk1, Pgm2, Pik3ap1, Pilrb1, Pkm, Plcg2, Plch1, Plekhg3, Plod2, Polr3k, Ppp1r3b, Prelid2, Prf1, Prmt5, Prr5, Prrc1, Pstpip1, Ptpn3, Pvrig, Rab27a, Rhoq, Ripk3,
Rlf, Rnf128, Rnf13, Rnpep, RP24-243J4.5, Rpl11, Rps27rt, Scd1, Sec24d, Selenon, Septin11, Serpinb6b, Serpinb9, Sh2d5, Sipa1l1, Slamf7, Slc16a3, Slc24a3, Slc25a13, Slc2a3, Slc39a4, Smap2, Smim3, Spag9, Spats2,
Spire1, Spred1, Srgap3, Stx11, Swap70, Sytl3, Tacc1, Tanc2, Tbc1d2b, Tjp1, Tnfrsf21, Tnfrsf9, Tnfsf10, Tpi1, Trgc2, Trgv2, Trps1, Tspan9, Tubb6, Unc13a, Vash1, Vrtn, Ybx3, Zbtb32, Zfp512

Study: GSE106107
